Gene set: venetoclax_Hs 766T
Species: Homo sapiens
Database: Harmonizome dataset Tahoe Therapeutics Tahoe 100M Perturbation Atlas
Description: venetoclax perturbation in Hs 766T cell line (Tahoe Therapeutics)
Set type: drug perturbation
Association: gene-drug perturbation associations by differential expression of gene following drug perturbation
Measurement: gene expression by RNA-seq

Increased expression (100):
- MYOF (myoferlin)
- CD44 (CD44 molecule (IN blood group))
- LMO7 (LIM domain 7)
- PDE4D (phosphodiesterase 4D)
- MBNL1 (muscleblind like splicing regulator 1)
- NFATC2 (nuclear factor of activated T cells 2)
- ENO1 (enolase 1)
- CAV1 (caveolin 1)
- FOXP1 (forkhead box P1)
- MBNL2 (muscleblind like splicing regulator 2)
- ANXA1 (annexin A1)
- ERC2 (ELKS/RAB6-interacting/CAST family member 2)
- IFIT3 (interferon induced protein with tetratricopeptide repeats 3)
- SAMD9 (sterile alpha motif domain containing 9)
- HSP90AB1 (heat shock protein 90 alpha family class B member 1)
- CLU (clusterin)
- KTN1 (kinectin 1)
- EXT1 (exostosin glycosyltransferase 1)
- ESYT2 (extended synaptotagmin 2)
- ASPH (aspartate beta-hydroxylase)
- FNDC3B (fibronectin type III domain containing 3B)
- KLF5 (KLF transcription factor 5)
- MT2A (metallothionein 2A)
- LDHA (lactate dehydrogenase A)
- IFITM1 (interferon induced transmembrane protein 1)
- HSP90AA1 (heat shock protein 90 alpha family class A member 1)
- DST (dystonin)
- NRG1 (neuregulin 1)
- STAT1 (signal transducer and activator of transcription 1)
- HSP90B1 (heat shock protein 90 beta family member 1)
- DOK5 (docking protein 5)
- IFIT2 (interferon induced protein with tetratricopeptide repeats 2)
- TOP2A (DNA topoisomerase II alpha)
- AOPEP (aminopeptidase O (putative))
- SULF1 (sulfatase 1)
- CSNK1A1 (casein kinase 1 alpha 1)
- CAMK2D (calcium/calmodulin dependent protein kinase II delta)
- MKI67 (marker of proliferation Ki-67)
- TXNIP (thioredoxin interacting protein)
- B2M (beta-2-microglobulin)
- ATP1B1 (ATPase Na+/K+ transporting subunit beta 1)
- PARP14 (poly(ADP-ribose) polymerase family member 14)
- NEK7 (NIMA related kinase 7)
- IFI16 (interferon gamma inducible protein 16)
- ARHGAP21 (Rho GTPase activating protein 21)
- ANKRD28 (ankyrin repeat domain 28)
- PGK1 (phosphoglycerate kinase 1)
- MEF2A (myocyte enhancer factor 2A)
- RFX2 (regulatory factor X2)
- EIF2AK2 (eukaryotic translation initiation factor 2 alpha kinase 2)
- DSTN (destrin, actin depolymerizing factor)
- KIAA1217 (KIAA1217)
- NPM1 (nucleophosmin 1)
- NUCKS1 (nuclear casein kinase and cyclin dependent kinase substrate 1)
- TPR (translocated promoter region, nuclear basket protein)
- CENPF (centromere protein F)
- GOLGB1 (golgin B1)
- EZR (ezrin)
- OGA (O-GlcNAcase)
- NIPBL (NIPBL cohesin loading factor)
- FOXO1 (forkhead box O1)
- AKAP9 (A-kinase anchoring protein 9)
- LNPEP (leucyl and cystinyl aminopeptidase)
- RICTOR (RPTOR independent companion of MTOR complex 2)
- JMJD1C (jumonji domain containing 1C)
- TRIO (trio Rho guanine nucleotide exchange factor)
- YBX3 (Y-box binding protein 3)
- RB1CC1 (RB1 inducible coiled-coil 1)
- TMOD3 (tropomodulin 3)
- LGR4 (leucine rich repeat containing G protein-coupled receptor 4)
- UACA (uveal autoantigen with coiled-coil domains and ankyrin repeats)
- SLK (STE20 like kinase)
- TMSB4X (thymosin beta 4 X-linked)
- KCNK1 (potassium two pore domain channel subfamily K member 1)
- SP100 (SP100 nuclear body protein)
- MEF2C (myocyte enhancer factor 2C)
- FAM107B (family with sequence similarity 107 member B)
- IFITM3 (interferon induced transmembrane protein 3)
- IQGAP1 (IQ motif containing GTPase activating protein 1)
- SERINC3 (serine incorporator 3)
- TPX2 (TPX2 microtubule nucleation factor)
- ARRDC3 (arrestin domain containing 3)
- TNRC6B (trinucleotide repeat containing adaptor 6B)
- MARCKS (myristoylated alanine rich protein kinase C substrate)
- NAMPT (nicotinamide phosphoribosyltransferase)
- PRELID2 (PRELI domain containing 2)
- MXI1 (MAX interactor 1, dimerization protein)
- TXNRD1 (thioredoxin reductase 1)
- CANX (calnexin)
- CRIM1 (cysteine rich transmembrane BMP regulator 1)
- SLC12A2 (solute carrier family 12 member 2)
- STC1 (stanniocalcin 1)
- ANLN (anillin, actin binding protein)
- RIGI (RNA sensor RIG-I)
- FNIP1 (folliculin interacting protein 1)
- SYNE2 (spectrin repeat containing nuclear envelope protein 2)
- EFNA5 (ephrin A5)
- PJA2 (praja ring finger ubiquitin ligase 2)
- NR3C1 (nuclear receptor subfamily 3 group C member 1)
- PIBF1 (progesterone immunomodulatory binding factor 1)

Decreased expression (100):
FLNB TIMP3 PODXL CD55 HSPG2 NDRG1 KCNMA1 IGF2 INTS6 SLC35F3 LAMA5 EGR1 GRB10 ANO1 POTEF RCOR1 ABI3BP HIVEP3 SQSTM1 PDLIM5 ADAMTS6 ADAMTS16 RABGEF1 PLS3 HMGA2
FUT8 PLEC GNAS MPRIP RAB7A NCOR2 HM13 HERC4 RASAL2 FLNA ALCAM PCDH1 FOSL1 HMGA1 DUSP5 SLCO4A1 MMP14 TINAGL1 MICAL2 MUC5AC CDH11 ATP2B4 CSMD2 SLCO1B3-SLCO1B7 ASAP2
DPYD HLA-B ACTN4 SULF2 RALY BCL2L1 THBD PLXNA2 ZMIZ1 ZFP36L1 CLIC4 LUZP1 LAMC2 CPEB2 CMIP HSPA9 PALM2AKAP2 ENO2 KIAA1671 CAPN2 FTL EGFR BCAR3 EFHD2 LDLR
ST3GAL6 CORO2A ACTN1 RPL37A EPHA2 ZFAND3 RAB6A SERTAD2 NRCAM ITGB4 DDIT4 SEMA4A THSD4 NECTIN1 HLA-A PSD3 FRAS1 JUN POLR2A SPAG9 LAMB3 ITPR3 ITGA3 LRRC8A GARS1
